Experiment: AIRE MUT MOUSE GSE12073 CREEDSID GENE 1172 UP
Species: Mus musculus (genes given as human orthologs)
Database: ChEA3 benchmark signatures
Content: genes that go up after a single transcription factor is knocked out, knocked down or overexpressed (GEO study)

Genes (255):
ABTB3, ACTN1, ADGB, ADTRP, AEBP2, AIRE, ALCAM, ANK1, ANKRD33B, ANTXR2, ANXA10, AOC1, ARG2, ARHGAP44, ARSB, ATP6V0E1, ATP6V1C1, BASP1, BAX, BNIP3, BNIP3L, CAAP1, CALCB, CALCRL, CASP1,
CASP4, CAT, CCDC50, CCDC88A, CCL19, CCNG2, CCR6, CCSER2, CD200, CD52, CD70, CD74, CDC42EP3, CDCA7L, CDH17, CDH9, CEPT1, CLIC4, CNST, COL14A1, COX17, COX6B1, CR2, CRELD2, CRIP3,
CSF2RBP1, CSN2, CSTB, CTSH, CTTNBP2NL, CXCL10, CYB5R4, CYBA, CYTIP, DAP, DCTN6, DCXR, DIO1, DLEU7, DNAJB9, DNMT3L, DPP10, DUSP16, EEIG2, EGR1, EHD1, ERO1B, ERV3-1, FABP4, FAM107B,
FAM89A, FAU, FCGBP, FGD5, FHIP1A, FMNL2, FNBP1L, FSCN1, GCNT1, GDA, GGA3, GGH, GJB2, GPBP1, GRAMD4, HADH, HAGH, HAL, HAMP, HAS2, HDAC9, HDC, HMGN3, IFT25, IGLC2,
IL13, IL15, IL1RN, IL23A, IL2RG, ING1, INPP5B, INSM1, IRF1, ISCU, ITGB8, ITM2C, KCTD13, KDM1B, KLF6, KRT18, KRT79, KRT8, LAD1, LAMP1, LRAT, LRCH1, LY9, LYPD8, MCFD2,
ME1, MED10, MEGF9, MEI4, MICALL1, MNDA, MREG, MRPL13, MSN, MT1A, MTARC1, MTARC2, MYOT, N4BP2L1, NAMPT, NCF1, NDUFC2, NEAT1, NFKBIA, NPC2, NSMCE1, NSMCE2, NUP85, OGFRL1, OMA1,
PABPN1, PACSIN2, PARM1, PCBD1, PDE4B, PFN2, PGM2, PHC3, PIP5K1B, PKIA, PLA1A, PLA2G4A, PLEKHA2, POGLUT1, POLG2, PPM1H, PRKCA, PRNP, PROKR2, PRPSAP1, PSD3, PTGS2, PWWP3B, PYGL, RAB29,
RAB8B, RAC2, RAD50, RALGAPA2, RAP1A, RAPGEF2, RASEF, RBM7, RBMS1, RESP18, RFX5, RGS17, RNASEL, RNF115, RNF180, RNF19A, RPL18A, RPL23A, RPL32, RPL34, RPL35, RPL38, RPL39, RPLP2, RPS10,
RPS24, RPS26, RPS28, RPS29, RRAGC, S100A13, S100A14, S100A16, S100A6, SDR16C6P, SEPHS2, SERPINA7, SERPINA9, SERPINB2, SERPINB7, SERPINB9, SGPP1, SH3BGRL, SH3BGRL3, SIRT1, SLC24A4, SLC6A7, SLCO5A1, SMIM22, SMPDL3A,
SNAP91, SNCG, SPOCK3, STX7, SULT1C2, SYN2, TAFA1, TBATA, TET2, TKT, TM4SF5, TMCC3, TMEM176B, TMEM18, TMSB4X, TNIP1, TNMD, TSTD1, TVP23B, UBA52, UBC, UBD, USE1, VBP1, VPS26A,
VTI1B, ZBTB18, ZC2HC1A, ZFAND6, ZP2
